Gene set: LJP005 BT20 24H-geldanamycin-10
Species: Homo sapiens
Database: Enrichr library LINCS L1000 Chem Pert
Set type: genes differentially expressed after treatment with a drug or compound
Resource: https://clue.io/

Up-regulated or higher (74):
ABCC5, ACBD3, AHSA1, ARF4, ARL1, ATP1B1, AURKA, BAG3, C1QB, CALU, CHI3L1, CITED2, CLU, COL3A1, CRELD2, CSGALNACT1, DKK1, DLK1, DNAJB1, DNAJB9, ELANE, ENPP2, FTH1, GCLC, GFPT1,
GOLT1B, GPM6B, HMGCS1, HP, HSP90B1, HSPA13, HSPA1A, HSPA8, HSPB8, IGKV4-1, IL7R, KDELR2, KDELR3, KLHDC10, LAPTM5, MAGED1, MAPK1IP1L, MARCHF8, MBP, MSMB, NNMT, NPTX2, NUCB2, PDE4B, PPIB,
PSAT1, PTPRN2, RCN1, S100A4, S100P, SARAF, SC5D, SEC13, SEC22B, SELENOP, SERPINA3, SERPINI1, SLC35B1, SLPI, SOD2, SRGN, SSR1, TARP, TMED3, TNS1, TOB1, TRAC, TRAK2, TSC22D3

Down-regulated or lower (52):
- ACD (ACD shelterin complex subunit and telomerase recruitment factor)
- ADM (adrenomedullin)
- AK4 (adenylate kinase 4)
- ALDH1A2 (aldehyde dehydrogenase 1 family member A2)
- ALDH1A3 (aldehyde dehydrogenase 1 family member A3)
- AMIGO2 (adhesion molecule with Ig like domain 2)
- CAMK2N1 (calcium/calmodulin dependent protein kinase II inhibitor 1)
- CCN1 (cellular communication network factor 1)
- CDKN2A (cyclin dependent kinase inhibitor 2A)
- CTNNAL1 (catenin alpha like 1)
- DHFR (dihydrofolate reductase)
- DKK3 (dickkopf Wnt signaling pathway inhibitor 3)
- DMD (dystrophin)
- DUSP5 (dual specificity phosphatase 5)
- EEF1A2 (eukaryotic translation elongation factor 1 alpha 2)
- EPB41L4B (erythrocyte membrane protein band 4.1 like 4B)
- F2RL1 (F2R like trypsin receptor 1)
- FHL2 (four and a half LIM domains 2)
- G0S2 (G0/G1 switch 2)
- GALE (UDP-galactose-4-epimerase)
- GATA6 (GATA binding protein 6)
- GNG11 (G protein subunit gamma 11)
- HGF (hepatocyte growth factor)
- IER3 (immediate early response 3)
- ITGA6 (integrin subunit alpha 6)
- JPT1 (Jupiter microtubule associated homolog 1)
- L1CAM (L1 cell adhesion molecule)
- MACF1 (microtubule actin crosslinking factor 1)
- MARCKSL1 (MARCKS like 1)
- MET (MET proto-oncogene, receptor tyrosine kinase)
- MSH6 (mutS homolog 6)
- MTERF3 (mitochondrial transcription termination factor 3)
- MTMR11 (myotubularin related protein 11)
- NID1 (nidogen 1)
- NPDC1 (neural proliferation, differentiation and control 1)
- PFKP (phosphofructokinase, platelet)
- PLAU (plasminogen activator, urokinase)
- PLCB3 (phospholipase C beta 3)
- PLEKHJ1 (pleckstrin homology domain containing J1)
- PNP (purine nucleoside phosphorylase)
- RARRES2 (retinoic acid receptor responder 2)
- RELN (reelin)
- SERPINA1 (serpin family A member 1)
- SLC25A13 (solute carrier family 25 member 13)
- TFAP2B (transcription factor AP-2 beta)
- TFPI2 (tissue factor pathway inhibitor 2)
- TK1 (thymidine kinase 1)
- TM4SF1 (transmembrane 4 L six family member 1)
- TPM1 (tropomyosin 1)
- TSPAN4 (tetraspanin 4)
- TUBB6 (tubulin beta 6 class V)
- VCAN (versican)
